Organism: Homo sapiens
Source: Enrichr library LINCS L1000 Chem Pert
Set type: genes differentially expressed after treatment with a drug or compound
Resource: https://clue.io/

Up-regulated or higher (31):
- ABCE1 (ATP binding cassette subfamily E member 1)
- ASS1 (argininosuccinate synthase 1)
- ATXN2L (ataxin 2 like)
- CD53 (CD53 molecule)
- CD55 (CD55 molecule (Cromer blood group))
- CDC14A (cell division cycle 14A)
- COTL1 (coactosin like F-actin binding protein 1)
- CWC25 (CWC25 spliceosome associated protein)
- DNAJC6 (DnaJ heat shock protein family (Hsp40) member C6)
- EHD1 (EH domain containing 1)
- FEN1 (flap structure-specific endonuclease 1)
- FGA (fibrinogen alpha chain)
- GJD2 (gap junction protein delta 2)
- GNG5 (G protein subunit gamma 5)
- IGHM (immunoglobulin heavy constant mu)
- IL16 (interleukin 16)
- IPPK (inositol-pentakisphosphate 2-kinase)
- KLHL27 (kelch like family member 27)
- KRT31 (keratin 31)
- NOP14-AS1 (NOP14 antisense RNA 1)
- NRP1 (neuropilin 1)
- NUBP2 (NUBP iron-sulfur cluster assembly factor 2, cytosolic)
- PDK3 (pyruvate dehydrogenase kinase 3)
- PPP4C (protein phosphatase 4 catalytic subunit)
- PSMD4 (proteasome 26S subunit ubiquitin receptor, non-ATPase 4)
- TAF1D (TATA-box binding protein associated factor, RNA polymerase I subunit D)
- ZNF821 (zinc finger protein 821)
- ZNF83 (zinc finger protein 83)
- ZNF862 (zinc finger protein 862)
- ZSCAN18 (zinc finger and SCAN domain containing 18)
- ZSCAN2 (zinc finger and SCAN domain containing 2)

Down-regulated or lower (70):
- METRN (meteorin, glial cell differentiation regulator)
- AKR1B1 (aldo-keto reductase family 1 member B)
- STAT5B (signal transducer and activator of transcription 5B)
- KAT6A (lysine acetyltransferase 6A)
- SATB1 (SATB homeobox 1)
- DENND5B (DENN domain containing 5B)
- RAB27A (RAB27A, member RAS oncogene family)
- HSPH1 (heat shock protein family H (Hsp110) member 1)
- IGSF9B (immunoglobulin superfamily member 9B)
- BHLHE40 (basic helix-loop-helix family member e40)
- ATP2B3 (ATPase plasma membrane Ca2+ transporting 3)
- RAC2 (Rac family small GTPase 2)
- CTRL (chymotrypsin like)
- CKB (creatine kinase B)
- JMJD6 (jumonji domain containing 6, arginine demethylase and lysine hydroxylase)
- HEMK1 (HemK methyltransferase 1, mitochondrial release factors N(5)-glutamine)
- FAM149B1 (family with sequence similarity 149 member B1)
- CASP10 (caspase 10)
- KIF14 (kinesin family member 14)
- CARMIL1 (capping protein regulator and myosin 1 linker 1)
- CCL5 (C-C motif chemokine ligand 5)
- MNAT1 (MNAT1 component of CDK activating kinase)
- SLC35A1 (solute carrier family 35 member A1)
- TRMT5 (tRNA methyltransferase 5)
- SMNDC1 (survival motor neuron domain containing 1)
- BNIP3L (BCL2 interacting protein 3 like)
- CASP3 (caspase 3)
- MAP2K5 (mitogen-activated protein kinase kinase 5)
- MELK (maternal embryonic leucine zipper kinase)
- CCR9 (C-C motif chemokine receptor 9)
- ATP6V1E1 (ATPase H+ transporting V1 subunit E1)
- GJB1 (gap junction protein beta 1)
- ZNF586 (zinc finger protein 586)
- SPAG7 (sperm associated antigen 7)
- AURKA (aurora kinase A)
- ARID5B (AT-rich interaction domain 5B)
- PPIC (peptidylprolyl isomerase C)
- PHKB (phosphorylase kinase regulatory subunit beta)
- AMACR (alpha-methylacyl-CoA racemase)
- ECH1 (enoyl-CoA hydratase 1)
- DCTD (dCMP deaminase)
- COPS7A (COP9 signalosome subunit 7A)
- CCKBR (cholecystokinin B receptor)
- RAB3GAP1 (RAB3 GTPase activating protein catalytic subunit 1)
- ARHGAP35 (Rho GTPase activating protein 35)
- HDGFL3 (HDGF like 3)
- CCN2 (cellular communication network factor 2)
- EED (embryonic ectoderm development)
- ARSD (arylsulfatase D)
- NNT (nicotinamide nucleotide transhydrogenase)
- ANK1 (ankyrin 1)
- ARHGAP25 (Rho GTPase activating protein 25)
- ACAA1 (acetyl-CoA acyltransferase 1)
- DPM3 (dolichyl-phosphate mannosyltransferase subunit 3, regulatory)
- FDFT1 (farnesyl-diphosphate farnesyltransferase 1)
- ADH5 (alcohol dehydrogenase 5 (class III), chi polypeptide)
- CLEC16A (C-type lectin domain containing 16A)
- SH3BP5 (SH3 domain binding protein 5)
- BAP1 (BRCA1 associated deubiquitinase 1)
- JPT2 (Jupiter microtubule associated homolog 2)
- CTSD (cathepsin D)
- ADAM11 (ADAM metallopeptidase domain 11)
- C1orf35 (chromosome 1 open reading frame 35)
- PSEN2 (presenilin 2)
- BLK (BLK proto-oncogene, Src family tyrosine kinase)
- DKK3 (dickkopf Wnt signaling pathway inhibitor 3)
- ATXN7L1 (ataxin 7 like 1)
- DAP (death associated protein)
- HDAC6 (histone deacetylase 6)
- HLA-DOA (major histocompatibility complex, class II, DO alpha)

Set: CPC003 HCC515 6H-daunorubicin hydrochloride-10.0
